# Subtype Clinicopathologic Features L-Nicd GSE154551 1

Organism: Mus musculus
Source: Enrichr library RNAseq Automatic GEO Signatures Mouse
Set type: genes differentially expressed between conditions of a GEO RNA-seq study

Up-regulated or higher (250):
2010003K11Rik, 2210418O10Rik, Aacs, Aamdc, Acadvl, Acot13, Acot9, Adprm, Adss1, Afg1l, Akr1c12, Akr1c6, Amph, Amy1, Apoa4, Apoa5, Apoc3, Apool, Aqp11, Aqp8, Art2b, Asgr1, Atp1a2, Bloc1s5, C1d,
Ca11, Calr3, Cct4, Cdh16, Cdh18, Cebpb, Ces1b, Ces1d, Ces1e, Ces1f, Ces1g, Cib3, Cidec, Cltrn, Coa7, Comt, Cops6, Coq3, Cox7b, Cpsf4l, Cpxm2, Cyp21a1, Cyp2a21-ps, Cyp2c38, Cyp2c39,
Cyp2c67, Cyp2c68, Cyp2d12, Cyp3a11, Cyp46a1, Dcn, Ddc, Ddhd2, Degs1l, Dgcr6, Dhrs1, Dpt, Dus1l, Ebp, Efemp1, Eif4ebp3, Elac2, Elovl6, Enox2, Nbl1, Ephb3, Eps8, Etfbkmt, Etfrf1, Fam180a,
Fasn, Fn3k, Gabbr2, Gatc, Gbe1, Gde1, Gdf10, Ggt5, Glmn, Glo1, Gltpd2, Glyat, Gm13244, Gm14569, Gm15590, Gm2574, Gm5138, Gm6863, Gm7206, Gne, Gpx1, Gpx3, Grem2, Grpel2, Gsta1,
Gsta2, Gstm4, Gstp1, Gucy2g, H1f2, H2bc4, H4c9, Hacl1, Hcn3, Hormad2, Hprt1, Hs3st3a1, Hsd17b11, Hspb1, Htatip2, Htra3, Iba57, Igf2bp2, Ildr2, Irag1, Itga8, Kcns3, Keg1, Lactb, Lcn8,
Lrrc14b, Lrrc28, Ltbp1, Lum, Lyrm4, Macrod1, Macrod2, Magix, Maoa, Mcts1, Mfsd2a, Mical2, Mkrn2os, Mlycd, Mrpl20, Mrpl32, Mrpl55, Mrto4, Msln, Mtmr10, Mup18, Mup20, Ncam1, Ndn, Ndufaf4,
Nln, Nlrp12, Nmnat1, Nqo1, Nsun2, Nt5e, Nudt2, Omd, Oxld1, P4ha2, Pals2, Pank1, Pcbp3, Pcp4l1, Pemt, Pex13, Pgk1, Pklr, Plin4, Plin5, Podn, Pon2, Pparg, Ppcs, Ppp1r3c,
Prxl2b, Psma5, Psmb2, Qng1, Rai2, Rfx4, Rgs17, Rnf130, Rpl6l, Rwdd1, S100a10, Scnn1a, Sdhd, Sema5b, Serpina3m, Serpina4-ps1, Serpina7, Sfxn5, Skic8, Slc13a5, Slc17a1, Slc22a12, Slc25a47, Slc37a4, Slc60a2a,
Slc6a7, Slc9a6, Smad9, Smim13, Snapc5, Sntg2, Sprr1a, Srxn1, Syp, Sytl4, Taf9, Tbca, Tcf21, Thbs2, Themis, Thoc5, Thrsp, Timd2, Timm8b, Tmem120a, Tmem126b, Tmem220, Tnnt2, Tpbgl, Tppp,
Trappc4, Trmt112-ps2, Tubb2a, Tusc1, Txndc15, Txndc17, Ube2a, Ube2v2, Ublcp1, Ugdh, Ugp2, Ugt1a9, Ugt2a3, Ugt2b5, Uox, Upk3b, Urah, Usp2, Vkorc1, Vmac, Vmn1r-ps32, Vwa3b, Wfdc17, Wfdc21, Zkscan4

Down-regulated or lower (250):
Myo15b, Fry, Ackr5, Gbp9, Foxm1, Igdcc4, Ehf, Palb2, Ceacam20, Niban1, Tlnrd1, Gm29394, Slc43a2, Ddr1, Mtmr12, Hjurp, Caskin2, Slc37a1, Slc27a1, Junb, Mfge8, Large2, Kif20a, Itpr3, Podxl,
Zfp7, Card10, Tshz2, Fbxo5, Abi2, Sort1, Hmmr, Xndc1, Itga6, Kifc5b, Olfml2a, Fam81a, Tap1, Iqgap3, Pgm5, Ankrd35, Piezo2, Vcam1, Xkrx, Fgfr2, Clspn, Cd14, Tecpr2, Kif2c, Kcp,
Pard6b, Fancd2, Nemp1, Pim1, H2-Q5, Plat, Cdh24, Mki67, Arhgap33, Osmr, Incenp, Mpp2, Ca13, Tanc1, Gm7609, Cyp4f40, Mdc1, 1700010I14Rik, Cacna1b, Tmem229a, Scube3, Patz1, Enah, Adamts14, Elf4,
Gramd1b, Aurkb, Anks6, Pthlh, Src, Espl1, B4galt6, Elfn2, Ppp1r9b, Zfp217, Lrrc18, Arhgef10, Rbl1, Spaca6, Arhgap24, Col4a1, Slc4a3, Synj2, Etv5, Cand2, Pif1, Gm8113, Frmd4a, Polq, Ca14,
Notch3, Eps8l3, Myo7b, Tert, Mybl2, Flt4, Fmnl1, 2410002F23Rik, Tk1, Trpm4, Plxnb1, Gm3055, Myo7a, Tgif1, Evpl, Csnk1e, Xntrpc, Foxp4, Nfatc1, AC168977.1, Alox12, Ppm1h, Slc7a1, Kif1a, Psd4,
Fgfr1, Dnah6, Col1a1, Fanca, Lifr, Gas7, Zbed4, Ksr2, Mkx, Tlr3, Plk2, Mtss2, Kirrel3, Micall2, Sall2, Med12l, Abcc5, Egr1, Lama5, Cyp1b1, Sorbs3, Rem2, Cpe, BC030867, Ddhd1,
Spry4, Rgs4, Ift122, Cxcl1, Slc24a3, Egflam, Zfp608, Slc9a5, Ier3, Atp10a, Pygb, Rgl1, Nfkbiz, Zfp808, Zfp251, Brip1, Sema4d, Vsig10, Prex1, Csprs, Nrp1, Rassf10, Dnah11, Gpr137b, A930004D18Rik,
Cers6, Brd1, Stc1, Cd276, Fhod1, Ddx11, Nfya, Skp2, Garre1, Wdr62, Srd5a2, Slfn9, Dnajc1, Spata46, Cit, Rad54l, Map4k4, Ptk7, Trim26, Nrm, Recql4, Ccdc9b, Rapgefl1, Icam1, Trim30d,
Prrt2, Mcf2l, Cep192, Gca, Atp10d, Tmem252, App, Nup188, Elapor1, Arhgef2, Camkmt, Ccdc18, Senp1, Pik3c2b, Kifc1, Fgr, Scd3, Cdc7, Sh3pxd2b, Ccdc88c, Homer3, Psmc3ip, Lratd2, Spag1, Atp11b,
Bub1b, Plxnd1, Socs2, Agrn, Tnfaip2, Tlr1, Cdk19, Col4a2, Pear1, Ypel4, Fgd1, Rtn1, Kctd3, Grk3, Scn8a, Inhbb, Pdzd2, Stxbp1, Neurl1b, Ncapd2, Slc45a4, Impdh1, Cdh5, Glis2, Tff1

Study: GSE154551
